Organism: Homo sapiens
Source: Harmonizome dataset Carcinogenome Chemical Perturbation Carcinogenicity Signatures
Set type: small molecule perturbation
Association: gene-small molecule perturbation associations by differential expression of gene following small molecule perturbation
Measurement: gene expression by L1000 assay

Increased expression (21):
- ZNF586 (zinc finger protein 586)
- MTHFD2 (methylenetetrahydrofolate dehydrogenase (NADP+ dependent) 2, methenyltetrahydrofolate cyclohydrolase)
- TRIB3 (tribbles pseudokinase 3)
- DDIT4 (DNA damage inducible transcript 4)
- ASNS (asparagine synthetase (glutamine-hydrolyzing))
- NOTCH1 (notch receptor 1)
- ZFP36 (ZFP36 zinc finger CCCH-type)
- EIF4EBP1 (eukaryotic translation initiation factor 4E binding protein 1)
- CNPY3 (canopy FGF signaling regulator 3)
- CASK (calcium/calmodulin dependent serine protein kinase)
- DENND4B (DENN domain containing 4B)
- NANOS3 (nanos C2HC-type zinc finger 3)
- NARS1 (asparaginyl-tRNA synthetase 1)
- HSD17B11 (hydroxysteroid 17-beta dehydrogenase 11)
- APOE (apolipoprotein E)
- CRTAP (cartilage associated protein)
- KANK1 (KN motif and ankyrin repeat domains 1)
- SHMT2 (serine hydroxymethyltransferase 2)
- C5AR1 (complement C5a receptor 1)
- ARHGEF2 (Rho/Rac guanine nucleotide exchange factor 2)
- USP6NL (USP6 N-terminal like)

Decreased expression (29):
RPS4Y1 HACD3 PUF60 SLC52A2 KIF20A ITGAE BBS7 CD58 MED31 FAIM ZFP37 ZNF16 CCNB1 PECR SRSF4 GPR52 PCYOX1 OR7A5 CLEC1A HGH1 PYCR3 CAMKMT ZNF7 RAB30 BPHL
TSR2 BIRC5 ADPRH BBS4

Gene list: CRCGN015_HEPG2_48H:D19
coumophos 97.26 um perturbation at 48 h in HEPG2 (Carcinogenome)
